GSE163862 1 V 3 CISPLATIN MOUSE
Mus musculus, Enrichr library RummaGEO DrugPerturbations 2025

Study: GSE163862
Set type: genes differentially expressed after treatment with a drug or compound
Resource: https://rummageo.com/

Up-regulated or higher (583):
Cxcl17, Nusap1, B3gnt7, Hoxb7, Rpl30, Hlcs, Plpp2, Pold1, Usp22, Muc19, Clu, Rspo4, Ddr1, Pou2f1, Eif4a1, Tpd52l2, Tacstd2, Zxdc, Usp43, Nlrp1a, Fbxw9, Sox9, Prss38, Icam1, Cdca2,
Hspb8, Rpl15, Psme1, Mettl21a, Dennd6b, Pold4, Rpl32, Ptp4a2, Syt8, Hoxc13, Tnfaip8l3, Fat1, Dnajc17, Klhdc4, Klf1, Ntmt1, Foxp4, Mospd2, Il24, Myrf, Arpc3, Ptpn13, Cpd, Rps9, Myo9b,
Chmp4b, Serinc3, Smim9, Rhod, Kcnj4, Tnfrsf12a, Pdgfa, Flot2, Fxyd4, Tert, Col18a1, Snx31, Birc2, Spred3, Sirt6, Zfp385a, Clic1, Mvp, Ncaph, Rhou, Rela, Dnajc5, Rpl17, Rimklb, Urm1,
Rps3a1, Rap2b, Fam3d, Cenpi, Tfap2e, Tes, B4galnt1, Ncstn, Litaf, Fgb, Serinc2, Ankle1, Abca1, Dcdc2a, Rpl19, E2f1, Neto2, Zbtb12, Hcfc1r1, Atg7, Mad2l1, Gpr50, Epb41, Mid1ip1, Fanci,
Trpv5, Scaf1, Ptchd4, Sbsn, Ifngr2, Flnb, Pabpc1, Foxj1, Ercc1, Akt1, Samd5, S100a10, Lama5, Gpbar1, Sema4b, Chga, Fam167a, Zfp622, Rigi, Sox4, Tuba1b, Lsr, Banf1, Rps15a, Ms4a10,
Lpar2, Vps25, Pgcka1, Rps26, Bst1, Heatr4, Hspb1, Bag2, Hkdc1, Plp2, Pfn1, Cldn6, Fam199x, Bnip5, Itgb4, Ptprt, Tmem158, Plxna1, Dock7, Tapbp, Cdc6, Prkx, Anxa3, Rpl7, Triobp,
Enc1, Mucl3, Mb, Samd4b, Zswim4, Sack1f, Ccnb1, Gnb2, Csf1, Mri1, Ifi30, Srd5a1, Ap2b1, Acsl4, Ppp1r14b, Blcap, Pak1ip1, Bex2, Snrpg, Ptprn, S100a6, Smg9, Nras, Snx10, B3gnt3,
Qpctl, Anxa5, Mrpl52, Brca1, Chd4, Cxcl16, Atf3, Msto1, S100a11, Hgsnat, Chek2, Cxadr, Eml2, Ankrd1, Gipc1, Map1s, Nsun7, Mfap3, Ppm1j, Shkbp1, Garin5a, Mrpl48, Rps5, Plec, Ctsd,
Apex1, Eef1a1, Mxd3, Spns2, KIAA1549L, Tax1bp3, Mapk13, Dlx2, Shh, Krt8, Colec10, Rad50, Ccm2, Ercc6l, Bzw2, Rnf38, Fam124a, Plcxd1, Spc24, Capn2, Eif6, Steap1, Adam11, Cd109, Kcnk10,
Ap1s1, Arrdc4, Mcm2, Nbeal1, Il17rc, Gxylt2, Serpina7, Rnps1, Ankrd6, Slc18a1, Nucb2, Prune1, Klhdc8a, St8sia2, Lpo, Vars1, Lrrfip2, Erln, Nkx3-1, Slc27a6, Areg, Rpl3, Cyth2, Anxa2, Ca13,
Spaca1, Steap2, Rbm3, Pld1, Eftud2, Shisa4, Cd24a, Rplp0, Nhsl3, Tuba1c, Fgg, Polr2e, Mcm6, Hddc2, Rps27a, Dusp5, Edn1, Meltf, Col4a6, Nuf2, Alox8, Ntm, Ncam1, Iapp, Capza1,
Ccdc34, Msn, Nipal1, Cfap44, Cstb, Eif5b, Chmp4c, Bloc1s2, Higd1c, Ddx27, Nfkb2, Eif2s2, Ctsl, Nfe2l2, Rps19, Mcm7, Gjb3, Trip13, Rpl13, Fyb2, Gnai2, Trib3, Fam3b, Lamb3, Scin,
Gjd3, Sap30bp, Fen1, Ier2, Ttll1, Rps10, Utf1, Snrpd1, Dnah1, Six3, Rpl24, Mcm5, Slc35f5, Rps3, Nosip, Lgals3, Vsig1, Cldn4, Rbm43, Bak1, Adamts16, Lif, Cdh17, Ntsr1, Bin1,
Unc45a, Use1, Sox12, Tspo, Drc1, Sult2b1, Pmaip1, Pabpc4l, Zdhhc15, Pak6, Agrn, Wdr1, Ccl20, Nkx2-3, Myl12b, Rpl18a, Gabrr1, Tmem171, Mycbp2, Susd1, Dhps, Guca1a, Rps18, Ppm1n, Pla2g2e,
Ptrh1, Cd151, Tcf19, Phf14, Rps20, Lcn2, Cd2ap, Arf5, Plcd3, Pcgf2, Mastl, Tagln2, Npc2, Lpcat4, Maff, Aimp2, Shroom3, Ccdc83, Rhbdl2, Map3k1, Churc1, Kpna2, Zscan21, Arpc4, Rrp1,
Skap2, Jpt2, Tacc3, Lamc2, Ier5l, Nicol1, Gtf2f1, Cdk1, Apoa4, Rnf41, Fzr1, Mea1, Pax8, Exo1, Atg9b, Gla, Utp3, Lad1, Kdm5a, Rad54l, Rack1, Cdk4, Spaca7, Pop4, Cnih4,
Arhgef4, Gadd45g, Krt19, Sh3bgrl3, Hebp2, Cftr, Arhgap40, Hmg20b, Prkg2, Mcrip1, Pgbd5, Spint1, Brms1, Ptbp3, Nt5c, Bcam, Casp14, Ranbp1, Gmds, Capzb, C1ql3, Tspan8, Plin2, Calcr, Adgrg2,
Tmem43, Smpdl3b, Dync1i2, Ptma, Ikbke, Fam171b, Nop53, Adcy8, Hepacam, Ctxn1, Flot1, Arhgef28, Flnc, Tcfl5, Drd3, Ccdc149, Med10, Hjurp, Hoxc9, Psme2, Lgals1, Gpc3, Zc3hav1, Adgrg1, Lmna,
Rps24, Gjb4, Prrg4, Npdc1, Tceanc2, Fut2, Ifngr1, Rrm2, Gprc5a, Celf3, Fhod3, Mal2, Smurf1, Cdsn, Tmem40, Efna4, Dsn1, Pax2, Cldn3, Tapbpl, Tmem50a, Bik, Caps2, Cpne7, Cbarp,
Uhrf1, Medag, Nrg1, Cks1b, Nmi, Arl4c, Sap25, Colgalt1, Eif4ebp1, Fanca, Ptprj, Plac8, Rps7, Nucleolin, Fga, Jund, APOBEC3H, S100a3, ZNF236, Sema3c, Fosl1, Aldh3b1, Cfl1, Ppie, Pip5k1a,
Phldb1, Itga3, Plpp4, Sapcd2, Klhl40, Gadd45b, Sdk1, Chaf1a, Tjp2, Klrg2, Tgm7, Hk2, Rpl13a, Rragd, Hmga1, Anln, Tnfrsf9, Ezr, Nek6, Atp4a, Sema5a, G6pdx, Map3k21, Spns3, Cwc27,
F2rl1, Sfmbt2, Crct1, Pik3c2a, Ogfr, Bin3, Ric8a, Gdf15, Rab3gap2, Nfkbil1, Efemp1, Mroh2a, Phgdh, Nrxn3, Prr15, Zic2, Eif3j1, Klf6, Rpap3, Crtac1, Prmt1, Fos, Spata24, Ttc16, Fbxo2,
Rpl36, Pcna, Cercam, Rbpms, Frk, Rpl38, Prkab1, Irak4, Cyp4v3, Lmx1a, Cfi, Col26a1, Rin1, Pard3, Cdh2, Rps13, Trib1, Scnn1b, Krtcap3, Krt18, Supt5, Rps4x, Rtn4, Lkaaear1, Slc7a3, Slc7a2,
Erh, Prr13, Impdh2, Klf5, Bbc3, Krt7, Atf4

Down-regulated or lower (262):
Abat, Abcc9, Acaa2, Acad9, Acadm, Acadsb, Acadvl, Acot11, Acsm1, Acsm5, Acss3, Acy1, Afm, Agbl5, Agk, Agmat, Agtpbp1, Ahcy, Ak4, Alas2, Alb, Aldh4a1, Amt, Ankrd40, Anks1,
Anpep, Appl2, Arhgef7, Art3, Atg10, Atp2c1, Atp5f1a, Auh, Bcar3, Bckdhb, Bcl11b, Bcl7a, Bdh1, C8a, Ca14, Cables1, Cables2, Calb1, Camk2n1, Cant1, Capn10, Cbx4, Ccdc117, Ccdc68, Ccdc93,
Cckbr, Cdkl1, Cecr2, Cep72, Chchd2, Clybl, Cnnm4, Col27a1, Col4a3, Cpeb3, Creb3l2, Cth, Cyp1a1, Cyp51, Dennd5b, Dio1, Dmgdh, Dnajc3, Dnase1, Dock8, Dpep1, Dtx3, Dusp12, Dusp28, Ebp,
Echdc3, Egf, Egln1, Eif4b, Elovl5, Enpp4, Exd1, F13b, Fads1, Fads2, Fam20b, Fbp1, Fer1l5, Fgfr3, Fggy, Fkbp11, Fmo4, Fndc5, Gabarapl1, Galm, Ganc, Gcsh, Gdpd3, Gga3, Gjb2,
Glo1, Glud1, Gpm6a, Gstk1, Gucy2f, H3c13, Hadhb, Hao2, Hapln3, Ppox, Hddc3, Hnrnpa2b1, Hsd3b1, Hspa12a, Idh3b, Ido2, Igfbp5, Il17f, Ing3, Iqsec1, Kalrn, Kbtbd11, Kcnc4, Kcnj5, Khdrbs3,
Kifbp, Kmo, Ksr2, L2hgdh, Lifr, Lpl, Lrba, Lrp3, Lyzl6, Magix, Map3k7cl, Map4k2, Mbd4, Mccc2, Mettl8, Mfsd2a, Mgam, Miga2, Mims2, Mmaa, Mpp2, Mpv17l, Mrm1, Mrps31, Mtss1,
Mtus1, Myl4, Myo5a, Napepld, Ndrg3, Ngrn, Nhlrc1, Nmrk1, Nos1, Nox4, Npr2, Nptn, Nrk, Nsun4, Nxf1, Ocel1, Olfml1, Olfml2b, Osbpl1a, Pacc1, Pank4, Papss2, Paqr9, Pcbd1, Pcdhb2,
Pced1a, Pde4c, Perm1, Pex6, Pik3c2g, Pln, Pm20d1, Poli, Ppid, Prepl, Pstpip2, Pvalb, R3hdml, Rab2b, Rassf8, REN, Rfng, Rida, Rnf167, Rnf24, Rundc3b, Sap18, Sdha, Sec14l3, Senp8,
Sez6l, Sfrp1, Sfrp2, Sh3bp5, Sh3gl3, Shmt1, Slc16a4, Slc19a3, Slc22a17, Slc22a7, Slc25a17, Slc2a12, Slc2a5, Slc9a8, Smg7, Sms, Snx25, Sost, Spag4, Spata6l, Spef1, Spire1, Spop, Spry4, Sptbn1,
Srd5a2, Srsf2, St7, Stat5b, Sv2c, Syn3, Tbc1d16, Thnsl2, Tmem182, Tmem201, Tmem86b, Trarg1, Trim65, Trp53inp2, Trub2, Tvp23b, Txnrd2, Tyw3, Usp21, Usp33, Vamp4, Vegfa, Vegfd, Vwce, Wars2,
Wdcp, Wdr93, Wnt5b, Xpnpep1, Zbtb43, Zbtb44, Zcchc8, Zfp354a, Zfp696, Zkscan8, Zmiz1, ZNF791
